Gene list: famprofazone-2174
Species: Homo sapiens
Database: Harmonizome dataset CMAP Signatures of Differentially Expressed Genes for Small Molecules
Set type: small molecule perturbation
Association: gene-small molecule associations by differential expression of gene following small molecule perturbation
Measurement: gene expression by microarray

Increased expression (98):
- ABCB9 (ATP binding cassette subfamily B member 9)
- ADISSP (adipose secreted signaling protein)
- AGAP2 (ArfGAP with GTPase domain, ankyrin repeat and PH domain 2)
- AKAP8L (A-kinase anchoring protein 8 like)
- ALDOB (aldolase, fructose-bisphosphate B)
- AP4S1 (adaptor related protein complex 4 subunit sigma 1)
- APOE (apolipoprotein E)
- APPBP2 (amyloid beta precursor protein binding protein 2)
- ASB4 (ankyrin repeat and SOCS box containing 4)
- B4GALT1 (beta-1,4-galactosyltransferase 1)
- BAIAP2 (BAR/IMD domain containing adaptor protein 2)
- BTN3A1 (butyrophilin subfamily 3 member A1)
- CCDC92 (coiled-coil domain containing 92)
- CCKAR (cholecystokinin A receptor)
- CCL22 (C-C motif chemokine ligand 22)
- CDC42BPA (CDC42 binding protein kinase alpha)
- CFHR4 (complement factor H related 4)
- CYRIB (CYFIP related Rac1 interactor B)
- DCSTAMP (dendrocyte expressed seven transmembrane protein)
- DDAH2 (DDAH family member 2, ADMA-independent)
- DEFA4 (defensin alpha 4)
- DNAH17 (dynein axonemal heavy chain 17)
- DNAJA4 (DnaJ heat shock protein family (Hsp40) member A4)
- DPF1 (double PHD fingers 1)
- DSPP (dentin sialophosphoprotein)
- DTNB (dystrobrevin beta)
- EGR3 (early growth response 3)
- EML3 (EMAP like 3)
- ENPP1 (ectonucleotide pyrophosphatase/phosphodiesterase 1)
- ENPP2 (ectonucleotide pyrophosphatase/phosphodiesterase 2)
- FAM120C (family with sequence similarity 120 member C)
- FAM86C1P (family with sequence similarity 86 member C1, pseudogene)
- FKBP8 (FKBP prolyl isomerase 8)
- FZD1 (frizzled class receptor 1)
- GNAO1 (G protein subunit alpha o1)
- GNRH1 (gonadotropin releasing hormone 1)
- GPR153 (G protein-coupled receptor 153)
- GRM1 (glutamate metabotropic receptor 1)
- GUCY1B2 (guanylate cyclase 1 soluble subunit beta 2 (pseudogene))
- HBB (hemoglobin subunit beta)
- HLA-DOA (major histocompatibility complex, class II, DO alpha)
- HLA-DRB1 (major histocompatibility complex, class II, DR beta 1)
- HOXA10 (homeobox A10)
- HOXB6 (homeobox B6)
- HTR1F (5-hydroxytryptamine receptor 1F)
- HYAL3 (hyaluronidase 3)
- ICOSLG (inducible T cell costimulator ligand)
- IFIT2 (interferon induced protein with tetratricopeptide repeats 2)
- IGFBP4 (insulin like growth factor binding protein 4)
- IHH (Indian hedgehog signaling molecule)
- KCNAB1 (potassium voltage-gated channel subfamily A regulatory beta subunit 1)
- KXD1 (KxDL motif containing 1)
- LHPP (phospholysine phosphohistidine inorganic pyrophosphate phosphatase)
- LMF1 (lipase maturation factor 1)
- MAP4 (microtubule associated protein 4)
- MAPK7 (mitogen-activated protein kinase 7)
- MAPK8IP2 (mitogen-activated protein kinase 8 interacting protein 2)
- MBP (myelin basic protein)
- MIA2 (MIA SH3 domain ER export factor 2)
- MOB3B (MOB kinase activator 3B)
- MPDZ (multiple PDZ domain crumbs cell polarity complex component)
- MT1G (metallothionein 1G)
- MYCT1 (MYC target 1)
- NPEPL1 (aminopeptidase like 1)
- NR4A2 (nuclear receptor subfamily 4 group A member 2)
- NR4A3 (nuclear receptor subfamily 4 group A member 3)
- NUDT18 (nudix hydrolase 18)
- NUP214 (nucleoporin 214)
- PKNOX1 (PBX/knotted 1 homeobox 1)
- PPP1R14D (protein phosphatase 1 regulatory inhibitor subunit 14D)
- PPP2R3A (protein phosphatase 2 regulatory subunit B''alpha)
- RAB11FIP3 (RAB11 family interacting protein 3)
- RBFOX1 (RNA binding fox-1 homolog 1)
- RNF39 (ring finger protein 39)
- RPL10 (ribosomal protein L10)
- RPL7 (ribosomal protein L7)
- RPS6KA6 (ribosomal protein S6 kinase A6)
- RRN3P1 (RRN3 pseudogene 1)
- SCN11A (sodium voltage-gated channel alpha subunit 11)
- SERPINA5 (serpin family A member 5)
- SLC25A23 (solute carrier family 25 member 23)
- SLC7A8 (solute carrier family 7 member 8)
- SNAPC2 (small nuclear RNA activating complex polypeptide 2)
- STARD13 (StAR related lipid transfer domain containing 13)
- STON1 (stonin 1)
- SYNGR3 (synaptogyrin 3)
- TACC2 (transforming acidic coiled-coil containing protein 2)
- TBXT (T-box transcription factor T)
- TFAP2C (transcription factor AP-2 gamma)
- THBS1 (thrombospondin 1)
- TNFSF14 (TNF superfamily member 14)
- UPF3A (UPF3A regulator of nonsense mediated mRNA decay)
- VIPR2 (vasoactive intestinal peptide receptor 2)
- ZC3H7B (zinc finger CCCH-type containing 7B)
- ZMAT4 (zinc finger matrin-type 4)
- ZNF137P (zinc finger protein 137, pseudogene)
- ZNF407 (zinc finger protein 407)
- ZXDB (zinc finger X-linked duplicated B)

Decreased expression (99):
ABCA11P ABHD17B ACP6 ADORA3 AMT AP5S1 ARHGAP11A ARHGEF3 ASGR2 ASPN BATF BSPRY C1RL CD151 CD1D CD320 CDA CDK3 CEP72 CHML CIAO3 CLCF1 CLGN CLN6 CNR2
COG4 CRISPLD2 CST3 CTNNBIP1 CWF19L1 DCAF13 DEAF1 ERAP2 ERN2 ERO1B FAM204A FMOD FNBP1L FOXN2 FSTL3 GDPD3 GFI1 GIMAP6 GIT1 GJA1 GPR27 GPR65 GRAMD1B HNRNPA3P1 IMPDH1
ITGA2 LNPEP LPAR6 MAGEB2 MED9 MINDY1 MRM1 MUL1 MXD3 NDE1 NFE2L3 NINJ2 NPM3 P2RY6 PAK1 PDLIM2 PECR PHACTR1 PPP4R3B RAB11FIP5 RAB13 RAB23 RCBTB2 RFXAP RHBDF1
RPS6KB2 SERGEF SIRT6 SLC8B1 SLITRK5 SNHG20 SNRPN SOX12 STARD3 THBS3 TIMM22 TLR4 TMEM242 TMEM62 TRIM25 TSPOAP1 TYW2 USB1 WASF3 ZFAND3 ZNF250 ZNF574 ZNF747 ZW10
